# CRCGN015_HEPG2_48H:N16

Organism: Homo sapiens
Source: Harmonizome dataset Carcinogenome Chemical Perturbation Carcinogenicity Signatures
Set type: small molecule perturbation
Association: gene-small molecule perturbation associations by differential expression of gene following small molecule perturbation
Measurement: gene expression by L1000 assay

1,2-epoxybutane 97.3 um perturbation at 48 h in HEPG2 (Carcinogenome)

Increased expression (14):
- DNMT3A (DNA methyltransferase 3 alpha)
- PRKCQ (protein kinase C theta)
- UBQLN2 (ubiquilin 2)
- SMIM40 (small integral membrane protein 40)
- MOK (MOK protein kinase)
- TNIP1 (TNFAIP3 interacting protein 1)
- USP11 (ubiquitin specific peptidase 11)
- GTPBP8 (GTP binding protein 8)
- CCKBR (cholecystokinin B receptor)
- GAPDH (glyceraldehyde-3-phosphate dehydrogenase)
- NUDT13 (nudix hydrolase 13)
- ZNF281 (zinc finger protein 281)
- TXNL4B (thioredoxin like 4B)
- RPL21 (ribosomal protein L21)

Decreased expression (9):
- ALDH1A1 (aldehyde dehydrogenase 1 family member A1)
- TM9SF3 (transmembrane 9 superfamily member 3)
- MT1X (metallothionein 1X)
- NCK1 (NCK adaptor protein 1)
- CCNB1 (cyclin B1)
- CDC20 (cell division cycle 20)
- LYPLA1 (lysophospholipase 1)
- SNX7 (sorting nexin 7)
- PROS1 (protein S)
